Organism: Homo sapiens
Source: Enrichr library Drug Perturbations from GEO 2014
Set type: genes differentially expressed after treatment with a drug or compound
Resource: http://www.ncbi.nlm.nih.gov/geo/

Up-regulated or higher (304):
HSPH1, TAF9, NUDC, EEF1B2, RHOA, MRPS30, HSP90AA1, PSMD13, SRGN, BUB3, PCNP, SERP1, VCL, ACLY, STYXL1, PPIH, FKBP5, PSMD12, PSMD4, PSMA7, RPL19, SSR4, PFDN2, RPL13, PSMA5,
PSMD14, GDI2, SCCPDH, HSBP1, RHAG, C12orf57, SKA2, RAP1B, LOC541471, IDI1, PPA2, RPL4, SLC16A1, HINT1, UBE2K, UHMK1, EIF3K, TTC27, SSR3, RPL8, POP5, TMEM165, SRSF1, PSMC3, SLC2A3,
NDUFB5, TUBB, LOC100507246, VAMP7, NDUFV1, SPCS1, ARMC10, CTNNB1, MLLT11, MYCBP, KPNA2, PSMA1, KHDRBS1, AP2S1, HUWE1, RAB13, SRI, SNHG29, UBE2E1, CDK1, APOBEC3C, RAB11A, BCAS2, COX6B1, FDFT1,
H2AZ2, DSTN, POLR2G, PAICS, RPL13AP5, UQCRFS1, C19orf53, MYC, GLRX2, RHOC, GNAI3, TMEM50B, ATP5MG, HSPA1A, CANX, ANXA1, EPRS1, HADHB, STIP1, TCP1, MPC2, NDUFAB1, SF3B6, NDUFB2, IFITM1,
TOMM6, COPS2, MKNK2, VMA21, FAU, UFD1, PPID, B2M, SNRPD3, PSMB1, UBL5, RPL30, ST13, LUZP6, SKP1, RTRAF, PSMA3, ZNF280A, ERH, SEM1, ELOVL5, PDE4DIP, MEF2C, SCD, TMA7,
PSMB2, GFM1, C2orf69, NDUFA8, MAD2L1BP, COX5B, MRPL52, PRDX6, RPS21, DHFR, NUDT4B, DBI, TMEM167A, MORF4L2, STRA13, NPM1, HSPB1, SNU13, TPRKB, NIFK, MTCH1, REXO2, SNX3, PRR13, MRPL47,
EIF2S3, SPCS2P4, PPIF, TMEM126B, HNRNPH1, EIF3H, RPA1, PSME2, TOMM5, HSPA5, SELENOT, COPB1, RPL12, EIF5B, MRPS24, TRAPPC4, GTF3C6, GYPB, HLTF, HMMR, CFL1, APIP, SQLE, NDUFA10, XAGE1B,
ADI1, TOMM70, GATD3, ELOB, RPL10A, BST2, UBE2N, HSP90AB1, JPT2, HSP90B1, AURKA, MRPS22, SEPTIN9, HDDC2, RPL29, DHX15, CACYBP, ANK1, MYL6, PDCD6, IARS1, EMP3, TRA2B, C11orf58, GSTO1,
PICALM, PTBP3, LOC389831, TMBIM6, YWHAZ, FH, SLC38A2, FAM162A, TRMT112, ARF1, CREG1, TRIM24, EIF4G2, DNAJA1, DDX1, RER1, HSPD1, NDUFA9, HK1, U2AF1, RPL39, FADS1, SERBP1, MDH1, LSM3,
GAS5, PSMD11, ATP5F1C, RAC2, RPL38, ACTG1, ADSL, SEC61G, KRT18, ARL6IP1, INSIG1, LRPPRC, ATP5PD, RPL10, SDF2L1, RBBP4, CAPZB, MYL4, MRPL35, DCAF13, ENY2, EEF1E1, CSE1L, HBE1, YWHAB,
RPS27A, TMEM50A, GAPDH, NDUFA13, GYPA, CSTB, RPLP0P6, POLR3K, DLK1, 214801_AT, GTSF1, PAIP2, CSNK2B, DYNC1I2, GHITM, RPL21, NDUFV2, SLIRP, CBFB, CLIC1, TMED5, PRMT1, HSD17B10, MCTS1, ADH5,
UAP1, PSMA4, COX6A1, CBS, ATP5MF, SUGT1, MMUT, PHB1, RAB10, HSPA8, RPS12, RPL18AP3, TFRC, TXNL1, CCND3, VDAC2, CDK6, TMEM14B, SOD1, RPL27A, CCT3, PRDX1, PSMC6, PFDN5, MARCHF6,
RARS1, PRKCB, PGAM1, USO1

Down-regulated or lower (324):
216342_X_AT, 216380_X_AT, 216505_X_AT, 217379_AT, 220856_X_AT, 221798_X_AT, AA861608, ACTB, AF222691, ALDOA, ANP32B, ANXA11, ANXA2, ARID1A, ARL5A, ARL6IP6, ARPC4, ATF4, ATP5F1E, ATP5IF1, ATP5MC2, ATP5MC3, ATP5ME, ATP5MJ, ATP5PO,
AV726646, BAG6, BAZ1A, BCLAF1, BRD4, BRK1, BTF3, C1QBP, CAD, CAPRIN1, CBX3, CCAR1, CCNB2, CCT6A, CDC20, CDKN2C, CELF1, CLNS1A, CLTA, COLCA1, COX20, COX7C, COX8A, CTCFL, DANCR,
DARS1, DCAF6, DCUN1D5, DDX21, DDX39A, DDX39B, DDX3X, DHRS2, DIMT1, DPM1, DYNLL1, DYRK1A, EEF1A1, EEF1A1P9, EEF1G, EEF2, EID1, EIF1, EIF1AX, EIF1B, EIF3B, EIF3M, EIF4A1, EIF5, EIF5A,
ELOC, EMG1, ENO1, ENOPH1, FAM120A, FEN1, FKBP2, FTH1P5, FTL, FUS, GAGE12D, GAGE12F, GAGE8, GAL, GPATCH4, H1-2, H2AC19, H2AC6, H2AX, H2AZ1, H2BC12, H2BC12L, H2BC5, H2BC9, H3-3B,
H3C10, H3P6, HBA2, HBG2, HIC2, HIGD1A, HMGB1, HMGB2, HMGB3, HMGN1, HMGN2, HNRNPA1, HNRNPA1P10, HNRNPA3, HNRNPC, HNRNPD, HNRNPDL, HNRNPK, HNRNPL, HNRNPUL1, ILF2, JAGN1, JTB, KCNH2, KHSRP,
KIF20A, KPNB1, KRT10, LARP1, LBR, LMO2, LOC100506761, LOC100507303, LOC401397, LOC728026, LOC728825, LRRFIP1, LSM5, LTAP1, LUC7L3, LYAR, MAD2L1, MAGOH, MAT2A, MATR3, MDH2, METAP2, METTL5, MIR1244-2, MRFAP1,
MRPL23, MRPL41, MRPS18B, MRPS21, MRPS27, MT-CO1, MT-CO2, MT-ND2, MTDH, MYDGF, MYL12B, NACA, NAP1L1, NDUFB9, NDUFC1, NDUFS8, NEAT1, NELFCD, NET1, NIP7, NIPSNAP2, NOP10, NOP16, NOP53, NOP56,
NOP58, NPIPB5, NUCKS1, OAZ1, ODC1, PA2G4, PAXIP1, PCBP1, PCBP2, PCLAF, PI4KAP1, POMP, PPIA, PPIB, PPIG, PPIL1, PRDX4, PRR11, PSMB3, PSMG1, PTBP1, PTMA, PTP4A1, PTP4A2, QNG1,
RAB1A, RAC1, RAD23A, RANBP9, RBM8A, RHEB, RHOBTB3, RLIM, RNPS1, RPL13A, RPL14, RPL15, RPL22, RPL23A, RPL24, RPL26, RPL3, RPL34, RPL35, RPL35A, RPL36, RPL37, RPL37A, RPL5, RPL7,
RPL7A, RPL7L1, RPLP0, RPLP1, RPLP2, RPS10, RPS11, RPS13, RPS14, RPS15, RPS15A, RPS16, RPS17, RPS18, RPS19, RPS2, RPS20, RPS24, RPS25, RPS26, RPS27, RPS3, RPS3A, RPS4X, RPS5,
RPS6, RPS7, RRP1B, RSL24D1, RTN4, SCNM1, SEC23B, SET, SF3A3, SH3KBP1, SHMT2, SLC25A6, SLC7A1, SNHG1, SNRPA, SNRPE, SNRPG, SON, SPAG5, SPTBN1, SRP72, SRP9, SRRM2, SRRT, SRSF11,
SRSF2, SRSF3, SRSF6, SSX4B, STARD7, STXBP5, SUMO2, SUMO3, TAF1D, THOC1, THRAP3, TIMM10, TMEM14C, TMF1, TNPO1, TOMM20, TPR, TPT1, TRIM28, TRIM39-RPP21, TRIM44, TRMT5, TUBA1C, TUBA3C, TYMS,
U2SURP, UBA2, UBB, UBC, UBE2I, UBE2S, UCHL5, UQCRH, USP36, USP7, UTP4, VAPA, VDAC3, W26593, WAC, WDR4, WDR74, WSB1, XPO1, YBX1, YBX3, YTHDF2, ZC3H15, ZWINT

Gene set: chlorambucil homo sapiens gpl570 gds2970 chdir
Study: GDS2970
